Organism: Homo sapiens
Source: Enrichr library LINCS L1000 Chem Pert
Set type: genes differentially expressed after treatment with a drug or compound
Resource: https://clue.io/

Up-regulated or higher (39):
ABHD6, ABLIM1, ADIRF, AKR1B10, ANGPTL2, ANPEP, AQP3, AUTS2, CD36, CEACAM6, CHST15, COXFA4L2, CRABP2, CRIP1, CXCL12, CYB5A, DLK1, EFS, FABP4, GAL, GPX3, H1-0, IFI27, KLF4, KRT19,
MALL, NYNRIN, OBSL1, PHLDA1, PRDX2, S100A14, S100P, SELENBP1, SERPINA3, SLC6A8, SPINT1, SSBP2, TUBB2A, ZNF395

Down-regulated or lower (39):
AGPAT5, ANKRD36B, ANOS1, APLP2, BEX1, BMP2, C1QB, CAV1, CCND2, CCP110, CRIM1, CXCL8, DDX3Y, DMD, EIF5, HSPA1A, INHBA, IRS2, LGR5, MAGEA3, MAGEA6, MAPT, MEGF9, NEFL, PCLAF,
PLCB4, PRSS21, REEP1, SESN1, SGK1, SMS, SNAP25, SPP1, ST3GAL5, TCN1, TMEM230, TYMS, USP6NL, VAV3

Gene list: LJP006 PC3 24H-CHIR-99021-0.12
